# ethosuximide-2280

Organism: Homo sapiens
Source: Harmonizome dataset CMAP Signatures of Differentially Expressed Genes for Small Molecules
Set type: small molecule perturbation
Association: gene-small molecule associations by differential expression of gene following small molecule perturbation
Measurement: gene expression by microarray

Increased expression (99):
SYNE3 SLC16A5 EDRF1 MAFF SPTA1 HHLA1 PVT1 BIRC7 PLCB2 RNF144A RGS9 IFI6 DRC11 TNFSF10 CSF1R RND2 NT5M RUNX2 CLEC4A ACSBG2 COMP ELOVL5 TPMT CTIF PAK6
APBA1 HAP1 COPG2IT1 FRS3 CAMK2B PDGFD HOXA10 DIO2 WSCD1 EIF2S2 SPINK5 PGLYRP4 GJD2 DPF3 TCP11L1 SLC35D1 GLIPR1 NEU3 FPR1 PTGER3 MINK1 HCFC1 CPSF1 BLNK INO80D
SDHD OR2B6 SLCO2A1 GREB1L CD3D TNFRSF25 ZZEF1 IGSF6 FBXW10B ADAMTS7 PLK3 FRMD1 RUNX1 CCL19 UTRN COL10A1 MNMIP1 KANK1 CLEC4E RAPSN SIT1 TESMIN MMP19 ERN2 VPS37A
CRYGD C2orf72 RIMS1 PRKAR1B ACP3 ATP10A PCK1 TF MSR1 LDB3 HIPK2 NR6A1 IL2RB TM4SF4 GNPTAB ALK FCGR2C H4C4 ZSWIM1 DNAJC4 CLCN6 H2AX BCL2L10 MAPK8IP3

Decreased expression (98):
- BHLHE41 (basic helix-loop-helix family member e41)
- SLPI (secretory leukocyte peptidase inhibitor)
- SENP7 (SUMO specific peptidase 7)
- BAHCC1 (BAH domain and coiled-coil containing 1)
- C3 (complement C3)
- CPPED1 (calcineurin like phosphoesterase domain containing 1)
- PHLPP1 (PH domain and leucine rich repeat protein phosphatase 1)
- NIPAL2 (NIPA like domain containing 2)
- ZNF76 (zinc finger protein 76)
- DIXDC1 (DIX domain containing 1)
- SYBU (syntabulin)
- TBC1D17 (TBC1 domain family member 17)
- GTF2H3 (general transcription factor IIH subunit 3)
- CLCF1 (cardiotrophin like cytokine factor 1)
- SUZ12P1 (SUZ12 pseudogene 1)
- PAIP2B (poly(A) binding protein interacting protein 2B)
- YY2 (YY2 transcription factor)
- IREB2 (iron responsive element binding protein 2)
- ZBTB48 (zinc finger and BTB domain containing 48)
- RNF121 (ring finger protein 121)
- CAPN15 (calpain 15)
- TET3 (tet methylcytosine dioxygenase 3)
- PLA2G4C (phospholipase A2 group IVC)
- H2BC14 (H2B clustered histone 14)
- VPS50 (VPS50 subunit of EARP/GARPII complex)
- PITX2 (paired like homeodomain 2)
- SIGLEC15 (sialic acid binding Ig like lectin 15)
- STX1A (syntaxin 1A)
- CUZD1 (CUB and zona pellucida like domains 1)
- OLFML2A (olfactomedin like 2A)
- ZNF778 (zinc finger protein 778)
- SLC22A4 (solute carrier family 22 member 4)
- DDX51 (DEAD-box helicase 51)
- KLHDC8A (kelch domain containing 8A)
- TARP (TCR gamma alternate reading frame protein)
- ELP6 (elongator acetyltransferase complex subunit 6)
- RASL11B (RAS like family 11 member B)
- CXXC4 (CXXC finger protein 4)
- MICAL1 (microtubule associated monooxygenase, calponin and LIM domain containing 1)
- CD80 (CD80 molecule)
- ABL2 (ABL proto-oncogene 2, non-receptor tyrosine kinase)
- SLN (sarcolipin)
- ARC (activity regulated cytoskeleton associated protein)
- CDK18 (cyclin dependent kinase 18)
- DNAJA4 (DnaJ heat shock protein family (Hsp40) member A4)
- FLJ11710
- SLC22A14 (solute carrier family 22 member 14)
- PRSS16 (serine protease 16)
- CYP1A1 (cytochrome P450 family 1 subfamily A member 1)
- ALPK1 (alpha kinase 1)
- TBKBP1 (TBK1 binding protein 1)
- FLT4 (fms related receptor tyrosine kinase 4)
- RAB3IL1 (RAB3A interacting protein like 1)
- DNM3 (dynamin 3)
- ZFHX2 (zinc finger homeobox 2)
- CILP (cartilage intermediate layer protein)
- CDKN2D (cyclin dependent kinase inhibitor 2D)
- CRIP1 (cysteine rich protein 1)
- CHST10 (carbohydrate sulfotransferase 10)
- GNG7 (G protein subunit gamma 7)
- TSGA10 (testis specific 10)
- PRRG4 (proline rich and Gla domain 4)
- CDK3 (cyclin dependent kinase 3)
- PODXL2 (podocalyxin like 2)
- GIT1 (GIT ArfGAP 1)
- ALG12 (ALG12 alpha-1,6-mannosyltransferase)
- A1CF (APOBEC1 complementation factor)
- GCNT2 (glucosaminyl (N-acetyl) transferase 2 (I blood group))
- FAM76A (family with sequence similarity 76 member A)
- HDAC11 (histone deacetylase 11)
- FLCN (folliculin)
- RNF43 (ring finger protein 43)
- SERPINF1 (serpin family F member 1)
- SNTA1 (syntrophin alpha 1)
- POLL (DNA polymerase lambda)
- THBS3 (thrombospondin 3)
- CCT6B (chaperonin containing TCP1 subunit 6B)
- B3GALT4 (beta-1,3-galactosyltransferase 4)
- RNF19A (ring finger protein 19A, RBR E3 ubiquitin protein ligase)
- PEX26 (peroxisomal biogenesis factor 26)
- LYL1 (LYL1 basic helix-loop-helix family member)
- KITLG (KIT ligand)
- RELB (RELB proto-oncogene, NF-kB subunit)
- RNF122 (ring finger protein 122)
- OTUD3 (OTU deubiquitinase 3)
- MAL (mal, T cell differentiation protein (MAL blood group))
- C1QTNF3 (C1q and TNF related 3)
- CCDC134 (coiled-coil domain containing 134)
- ITGA10 (integrin subunit alpha 10)
- TBC1D2 (TBC1 domain family member 2)
- DUSP2 (dual specificity phosphatase 2)
- GUSBP3 (GUSB pseudogene 3)
- PLEKHA2 (pleckstrin homology domain containing A2)
- C22orf46P (chromosome 22 open reading frame 46, pseudogene)
- NACA2 (nascent polypeptide associated complex subunit alpha 2)
- TMLHE (trimethyllysine hydroxylase, epsilon)
- UBE2NL (ubiquitin conjugating enzyme E2 N like (gene/pseudogene))
- HTR1E (5-hydroxytryptamine receptor 1E)
